# LJP009 HCC515 24H-ponatinib-0.12

Organism: Homo sapiens
Source: Enrichr library LINCS L1000 Chem Pert
Set type: genes differentially expressed after treatment with a drug or compound
Resource: https://clue.io/

Up-regulated or higher (34):
- ENC1 (ectodermal-neural cortex 1)
- DEFA4 (defensin alpha 4)
- TFAP2C (transcription factor AP-2 gamma)
- KCTD12 (potassium channel tetramerization domain containing 12)
- TM4SF1 (transmembrane 4 L six family member 1)
- CRYBG1 (crystallin beta-gamma domain containing 1)
- PLAT (plasminogen activator, tissue type)
- MS4A3 (membrane spanning 4-domains A3)
- SYNM (synemin)
- ALOX5AP (arachidonate 5-lipoxygenase activating protein)
- TFF1 (trefoil factor 1)
- PRTN3 (proteinase 3)
- ATP5PD (ATP synthase peripheral stalk subunit d)
- CEACAM6 (CEA cell adhesion molecule 6)
- EIF4B (eukaryotic translation initiation factor 4B)
- ELANE (elastase, neutrophil expressed)
- SOX9 (SRY-box transcription factor 9)
- RGS2 (regulator of G protein signaling 2)
- TFF3 (trefoil factor 3)
- SRGN (serglycin)
- DIPK1A (divergent protein kinase domain 1A)
- XIST (X inactive specific transcript)
- TLR4 (toll like receptor 4)
- PRG2 (proteoglycan 2, pro eosinophil major basic protein)
- CCND2 (cyclin D2)
- BASP1 (brain abundant membrane attached signal protein 1)
- STAR (steroidogenic acute regulatory protein)
- FHL2 (four and a half LIM domains 2)
- TSPYL5 (TSPY like 5)
- RNASE3 (ribonuclease A family member 3)
- SPRED2 (sprouty related EVH1 domain containing 2)
- BEX1 (brain expressed X-linked 1)
- PRKCH (protein kinase C eta)
- FBP1 (fructose-bisphosphatase 1)

Down-regulated or lower (22):
DDX3Y, COMP, ANGPT1, ZNF274, H4C3, BMP2, CAV1, GPX3, KRT13, PCDH9, EPHA3, TSPAN13, SSBP2, CD9, NEAT1, RPS4Y1, ATP1B3, COL14A1, EIF1AY, ZSCAN18, CDC20, CAPN1
